LJP005 PC3 24H-NU-7441-0.37
Homo sapiens, Enrichr library LINCS L1000 Chem Pert

Set type: genes differentially expressed after treatment with a drug or compound
Resource: https://clue.io/

Up-regulated or higher (29):
- UCP2 (uncoupling protein 2)
- FAM111A (FAM111 trypsin like peptidase A)
- PTPRO (protein tyrosine phosphatase receptor type O)
- DAPK1 (death associated protein kinase 1)
- LCN2 (lipocalin 2)
- MUC1 (mucin 1, cell surface associated)
- PHYH (phytanoyl-CoA 2-hydroxylase)
- SORL1 (sortilin related receptor 1)
- TIAM1 (TIAM Rac1 associated GEF 1)
- STC1 (stanniocalcin 1)
- DDAH1 (dimethylarginine dimethylaminohydrolase 1)
- ASS1 (argininosuccinate synthase 1)
- PDE4DIP (phosphodiesterase 4D interacting protein)
- BBLN (bublin coiled coil protein)
- MLLT11 (MLLT11 transcription factor 7 cofactor)
- CEBPB (CCAAT enhancer binding protein beta)
- TXN (thioredoxin)
- CCP110 (centriolar coiled-coil protein 110)
- AKR1C3 (aldo-keto reductase family 1 member C3)
- TSPAN8 (tetraspanin 8)
- ADD3 (adducin 3)
- CEMIP2 (cell migration inducing hyaluronidase 2)
- KDM5D (lysine demethylase 5D)
- TOB1 (transducer of ERBB2, 1)
- EIF1AY (eukaryotic translation initiation factor 1A Y-linked)
- RPP38 (ribonuclease P/MRP subunit p38)
- CP (ceruloplasmin)
- DDX3Y (DEAD-box helicase 3 Y-linked)
- SPINK1 (serine peptidase inhibitor Kazal type 1)

Down-regulated or lower (35):
PERP, ODC1, SRPX, LAP3, RRM2, FXYD3, PHLDA1, PCDH7, COCH, PDIA6, CXCL12, EFEMP1, LPL, SLC39A6, SFRP1, TMEM158, DPT, PDE8B, LAMB1, THBD, TCF21, CPVL, TGFBI, DLC1, KRT6A,
CD320, GPX3, DENND1B, ITGB1BP1, NPY1R, CA12, HCAR3, HBB, VWF, SPP1
